Organism: Mus musculus
Source: Enrichr library HDSigDB Mouse 2021
Set type: gene signatures collected for Huntington's disease research
Resource: https://www.hdinhd.org/

Genes (12):
- Slco2a1 (solute carrier organic anion transporter family, member 2a1)
- Apoc2l (apolipoprotein C2 like)
- Rab37 (RAB37, member RAS oncogene family)
- Hepacam2 (HEPACAM family member 2)
- Tub (TUB bipartite transcription factor)
- Tspan12 (tetraspanin 12)
- Lyar (Ly1 antibody reactive clone)
- Etv3 (ets variant 3)
- Lct (lactase)
- Wnt2 (WNT family member 2)
- Duoxa2 (dual oxidase maturation factor 2)
- Grb7 (growth factor receptor bound protein 7)

Gene list: Genes Changed In HD Vs Control iPSCs After 105 D Of Differentiation E-MTAB-5964
Study: E-MTAB-5964
